# Statin-Induced Core Signature Ipsc-Cms GSE113546 3

Organism: Homo sapiens
Source: Enrichr library RNAseq Automatic GEO Signatures Human
Set type: genes differentially expressed between conditions of a GEO RNA-seq study

Up-regulated or higher (250):
AACS AC004754.3 AC009133.22 AC010547.9 AC011330.5 AC019097.7 AC084219.2 AC127070.1 ACACA ACAT2 ACLY ACSS2 ACTRT3 AHSA1 ALOX15 ANGPTL1 ANKHD1-EIF4EBP3 ANKRD20A2P APOC1 ARHGAP21 ASB6 ATP6AP1 ATP6V1C2 BAG3 BCRP2
BORCS6 BRPF3 C13orf42 C17orf67 CACNB1 CALR CAMK4 CCDC102A CCDC198 CDHR1 CENPI CETN2 CHI3L2 CLCN6 CLEC18C CLEC4C CMB9-22P13.1 CRELD1 CSNK1G2 CTC-487M23.8 CTD-2248H3.1 CYB5B CYB5D2 CYP51A1 DBI
DEDD2 DERL3 DHCR24 DHCR7 DMC1 DNAJA1 DNAJB6 DNAJB9 DNHD1 DPYSL2 EBP EGLN1P1 ELOA3BP ELOVL5 ELOVL6 EMBP1 ENO1P4 ENTREP3 EPC2 ERG28 ETF1P2 FADS1 FADS2 FAM43B FASN
FDFT1 FDPS FGF10 FGFBP3 FKBP1B FOXK2 GBX1 GJC2 GLO1 GLTPD2 GLUD2 GTF2IRD1P1 HABP4 HCN3 HDAC6 HES6 HMGCR HMGCS1 HSD17B12 HSD17B7 HSP90AA1 HSPA1B HSPA5 HSPA8 HSPA8P15
HSPH1 IDH1 IDI1 INSIG1 JUND KIF3C KLF13 KLF6 KLHL26 KLHL34 LAD1 LDLR LINC03040 LIPG LPAR2 LPIN1 LSS LTK LYNX1 LYRM2 MANF MBOAT7 METTL21AP1 MFSD2B MICA
MIR1915HG MMAB MSMO1 MTND6P5 MVD MVK NCKAP5 NCR3LG1 NEK8 NEU1 NFAM1 NOS3 NPC1 NSDHL OVCH2 PANK3 PANO1 PCDHB4 PCSK9 PCYOX1L PCYT1B PCYT2 PGRMC1 PI4K2A PIERCE1
PIK3C2A PKIB PLA2G3 PLA2G4B PLXNA3 PNPLA3 POM121L9P POMT2 PPARD PROX2 PRUNE2 PRXL2A PTH2R PTPRM QPCTL RAB4B RAB5B RBM4B RDH11 REC8 RGS5 RNF175 RNF40 RP1-95L4.4 RP11-21M7.2
RP11-2C24.9 RP11-335G20.7 RP11-345J4.3 RP11-34P13.16 RP11-435I10.4 RP11-48B14.1 RP11-501C14.7 RP11-677M14.5 RP11-723O4.6 RP11-762I7.5 RP11-77K12.5 RP11-819M15.1 RP1L1 RP5-867C24.1 RPL7P57 RTN4R SAMD11P1 SC5D SCAMP3 SCD SELENOI SHANK3 SLC25A1 SLC25A35 SLC25A44
SLC29A2 SLC2A6 SLC30A10 SLC9A6 SLCO4C1 SNAI3 SPACA3 SPECC1L-ADORA2A SPINK13 SPINK7 SQLE SREBF2 STAG3 STARD4 STXBP1 TBC1D20 TBPL2 TBX4 TDRKH TF TLCD1 TLR7 TM7SF2 TMEM184B TMEM191B
TMEM41B TMEM97 TPRN TRAPPC6A TRIM74 TSEN34 TTC41P TTC9 TUBA1A UCP2 UPF3AP3 UPK3B USP14 USP26 VASH2 VRTN WBP2 ZBED4 ZDHHC9 ZFYVE28 ZNF165 ZNF341 ZNF603P ZNF730 ZSCAN1

Down-regulated or lower (250):
ABCA1, ABCC11, ABCG1, ABT1, AC006116.20, AC008686.1, AC009060.1, AC009120.3, AC069282.6, AC073410.1, AC079753.4, ACMSD, ADARB2, ADGRE5, AKIP1, AKR1D1, AL049794.1, ALG10, ANLN, AP000662.9, APCDD1L, AQP11, ARHGAP11A, ARL4A, ASPM,
ATAD5, ATP5ME, AURKB, BLM, BRCA2, BRDT, BTF3L4P2, BTN3A2, C21orf140, C9orf50, CASP8AP2, CAT, CCL16, CCNB1, CDC20, CDC45, CDH12P2, CDHR2, CENPA, CENPE, CENPF, CENPH, CEP55, CFAP20DC, CFAP91,
CH17-264B6.4, CMPK2, COMMD3-BMI1, COX4I1, COX5B, CTC-398G3.2, CTC-435M10.3, CYBA, CYP3A7, CYP4F30P, DEPDC1, DHFR, DHRS7C, DLGAP5, DMGDH, DNA2, DSN1, DTL, EEF1A1P25, EEF1A1P3, EIF3EP1, ELAC1, ESPL1, ETFB, EXOSC5,
FAM3C2P, FANCD2, FANCI, FBXO5, FMC1, GBGT1, GOLGA8K, GSG1L, H1-3, H1-5, H2AC12, H2AC13, H2AC17, H2AC4, H2BC10, H2BC13, H2BC15, H2BC17, H2BC19P, H2BC9, H3C12, H4C11, HAMP, HDHD5, HJURP,
HMGB2, HTR2A, IGBP1, IGFLR1, IL2RB, KANK3, KCNH6, KIF18A, KIF20B, KIF23, KIF2C, KIF4A, KNL1, KNSTRN, KPNA2, LAX1, LPO, LRRC34, LRRC56, LRRN4CL, LSM7, LY6K, LYSET, MAD2L1, MCM10,
MCM8, MEF2B, MELK, MIX23, MPZL3, MRPL45, MRPS18B, MRPS22, MTATP6P11, MTBP, MTCYBP14, MTND5P15, MXD3, MYBL1, MYCBPAP, MYLIP, MYSM1, NCAPG2, NDC1, NDC80, NEIL3, NPM1P40, NSRP1P1, NUSAP1, NUTM2E,
OR6L2P, OR7A5, OR7E126P, PABPC1P1, PABPN1, PCLAF, PCNA, PCSK2, PEDS1-UBE2V1, PEX1, PEX7, PFDN6, PIF1, PIGY, PIH1D2, PIMREG, PLEKHG7, PMEL, PMFBP1, PRC1, PSMC1P1, PSMD10P2, PTGDS, PTPRVP, PTTG1,
R3HDML, RAB42, RACGAP1, RBAK, RFC3, RNF145, RP1-34B20.21, RP11-151F5.2, RP11-20I23.1, RP11-210N13.1, RP11-290H9.2, RP11-310N16.1, RP11-317B17.4, RP11-320L11.2, RP11-390G14.1, RP11-424C20.2, RP11-430C7.2, RP11-468E2.1, RP11-482L11.1, RP11-505K9.4, RP11-565P22.6, RP11-574F21.3, RP11-631M6.2, RP11-641D5.1, RP11-805L22.2,
RP11-894J14.5, RP11-93O17.2, RPL13AP5, RPL21P135, RPL7AP60, RPS3AP5, RRAGB, RRM1, RTEL1-TNFRSF6B, RUMY1, SAXO4, SCTR, SGO1, SINHCAFP3, SKA3, SLC15A1, SLC25A20, SLC25A39P1, SNRPGP15, SNX20, SPAG5, SPC25, SPDYE11, SPDYE3, SPDYE8,
SREBF1, SRSF5, TDRD1, TEDC2, TIMM9, TMCO4, TMEM106A, TMEM135, TMEM92, TMIGD2, TMPPE, TMPRSS11B, TOP2A, TPCN1, TPD52, TRIP13, TTK, TYMS, UBE2C, UBE2FP2, UNGP1, WNK4, ZFP69, ZNF449, ZRSR2P1

Study: GSE113546
